Organism: Homo sapiens
Source: Enrichr library LINCS L1000 Chem Pert
Set type: genes differentially expressed after treatment with a drug or compound
Resource: https://clue.io/

Up-regulated or higher (40):
ABCD3 ACAA2 ADGRG1 ADH5 ASPN ATP2B2 BTBD2 CA3 CAPRIN1 CASP6 CCKBR CCT8L2 CCZ1 CHAC1 CLBA1 DARS1 DYNLT3 EPS8L2 ERG FMO2 GOLGA2 IL16 KARS1 LGI1 LHCGR
NOP14-AS1 NPHP4 NPRL3 PGAM1 PGGT1B PGRMC1 PPP1R7 RNMT RPS6KB1 SLC14A2 SLC5A6 SMYD3 TRIM13 ZNF407 ZNF821

Down-regulated or lower (51):
- ABCA5 (ATP binding cassette subfamily A member 5)
- ACBD3 (acyl-CoA binding domain containing 3)
- AHNAK (AHNAK nucleoprotein)
- AKR1C1 (aldo-keto reductase family 1 member C1)
- AKT1 (AKT serine/threonine kinase 1)
- AP1M2 (adaptor related protein complex 1 subunit mu 2)
- APMAP (adipocyte plasma membrane associated protein)
- ARHGAP35 (Rho GTPase activating protein 35)
- ARID1A (AT-rich interaction domain 1A)
- ARID4A (AT-rich interaction domain 4A)
- ARMH3 (armadillo like helical domain containing 3)
- ATG3 (autophagy related 3)
- ATOX1 (antioxidant 1 copper chaperone)
- ATRX (ATRX chromatin remodeler)
- B3GALT2 (beta-1,3-galactosyltransferase 2)
- BBS4 (Bardet-Biedl syndrome 4)
- BLVRB (biliverdin reductase B)
- C6orf62 (chromosome 6 open reading frame 62)
- CACNB1 (calcium voltage-gated channel auxiliary subunit beta 1)
- CCND2 (cyclin D2)
- CD86 (CD86 molecule)
- CD8A (CD8 subunit alpha)
- CDC14B (cell division cycle 14B)
- CDKN2D (cyclin dependent kinase inhibitor 2D)
- COCH (cochlin)
- COL18A1 (collagen type XVIII alpha 1 chain)
- CYP3A43 (cytochrome P450 family 3 subfamily A member 43)
- DCTN5 (dynactin subunit 5)
- DDX23 (DEAD-box helicase 23)
- DKK3 (dickkopf Wnt signaling pathway inhibitor 3)
- DNASE1L1 (deoxyribonuclease 1 like 1)
- DR1 (down-regulator of transcription 1)
- EMC7 (ER membrane protein complex subunit 7)
- ENPP1 (ectonucleotide pyrophosphatase/phosphodiesterase 1)
- EPB41L1 (erythrocyte membrane protein band 4.1 like 1)
- FASTKD1 (FASTK mitochondrial RNA regulator 1)
- GABRP (gamma-aminobutyric acid type A receptor subunit pi)
- GNAS (GNAS complex locus)
- GTF2E2 (general transcription factor IIE subunit 2)
- HLA-DRA (major histocompatibility complex, class II, DR alpha)
- HOMER2 (homer scaffold protein 2)
- IGFBP2 (insulin like growth factor binding protein 2)
- KLK13 (kallikrein related peptidase 13)
- NR3C1 (nuclear receptor subfamily 3 group C member 1)
- NUP133 (nucleoporin 133)
- PAPPA2 (pappalysin 2)
- PODNL1 (podocan like 1)
- PPIC (peptidylprolyl isomerase C)
- SZRD1 (SUZ RNA binding domain containing 1)
- TMEM230 (transmembrane protein 230)
- UTP25 (UTP25 small subunit processome component)

Gene set: CPC004 HA1E 24H-desoxymetasone-10.0
